Gene set: LJP005 HT29 24H-CGP-60474-3.33
Species: Homo sapiens
Database: Enrichr library LINCS L1000 Chem Pert
Set type: genes differentially expressed after treatment with a drug or compound
Resource: https://clue.io/

Up-regulated or higher (143):
ACKR3 ADAM9 ADAMTS1 ADH1B ADIRF ALB ALDH5A1 ALDH6A1 ANK3 ANPEP AOX1 AP3S1 AQP9 ASAH1 ASPN ASS1 ATF3 ATP2C1 BACE2 CALD1 CCL4 CCN1 CCN5 CEP70 CFD
CHI3L1 CILP CLDN10 CLIC2 CLU CMAHP COL11A1 COL5A2 CP CPE CPM CSRP2 CTBS CTSL CYBRD1 DDHD2 DEFA4 DEPP1 DUSP1 ECM1 EFEMP1 EGR1 EIF5A ENPP2 EPHX1
ERAP1 F13A1 F8 FBLN1 FHL1 FOLR1 FOS FOSB G0S2 GADD45B GPM6A GPNMB GUK1 GULP1 GUSBP3 H1-2 HDAC9 HEG1 HLA-DQA1 ID2 IFI44 IFI6 IFIT2 IFITM1 IGFBP7
IL1R1 ISYNA1 LAMP3 LDOC1 LOX LTBP1 MCUR1 MDFIC MEF2C MFAP5 MME MMP19 MT1M MXRA7 NQO2 NR4A1 NR4A2 NUPR1 OLR1 OSBPL1A PACSIN3 PCOLCE2 PDE1A PDE2A PDGFRA
PLAGL1 PLPBP PLS3 PROS1 PRSS21 RBP4 REEP5 RHOQ RIDA RNF130 RPS6KA2 RTL8C SCGB2A1 SDC2 SEL1L3 SERPINF1 SERPING1 SFRP4 SH3BP5 SHANK2 SLC39A8 SOD2 STC1 STK26 SULF1
TEK TFPI2 THY1 TIMP3 TMEM14B TMEM45A TMPRSS3 TMSB15A TNNC1 TPGS2 TSPAN12 TSPAN7 TTC3 TUSC3 TWIST1 UGP2 UQCR11 VTCN1

Down-regulated or lower (108):
- RNPS1 (RNA binding protein with serine rich domain 1)
- SPRR1B (small proline rich protein 1B)
- CDC20 (cell division cycle 20)
- ATP1B1 (ATPase Na+/K+ transporting subunit beta 1)
- H2AX (H2A.X variant histone)
- IGHM (immunoglobulin heavy constant mu)
- YTHDF1 (YTH N6-methyladenosine RNA binding protein F1)
- EIF4A3 (eukaryotic translation initiation factor 4A3)
- USP1 (ubiquitin specific peptidase 1)
- GRWD1 (glutamate rich WD repeat containing 1)
- CA12 (carbonic anhydrase 12)
- ITGA6 (integrin subunit alpha 6)
- EAPP (E2F associated phosphoprotein)
- IGFBP4 (insulin like growth factor binding protein 4)
- IMP3 (IMP U3 small nucleolar ribonucleoprotein 3)
- KRT15 (keratin 15)
- CRK (CRK proto-oncogene, adaptor protein)
- JCHAIN (joining chain of multimeric IgA and IgM)
- PSMD12 (proteasome 26S subunit, non-ATPase 12)
- ASXL2 (ASXL transcriptional regulator 2)
- G3BP1 (G3BP stress granule assembly factor 1)
- UBE2I (ubiquitin conjugating enzyme E2 I)
- CANT1 (calcium activated nucleotidase 1)
- CAB39 (calcium binding protein 39)
- FBL (fibrillarin rRNA 2'-O-methyltransferase)
- MALL (mal, T cell differentiation protein like)
- IVNS1ABP (influenza virus NS1A binding protein)
- CSTF1 (cleavage stimulation factor subunit 1)
- MYLK (myosin light chain kinase)
- NIPA2 (NIPA magnesium transporter 2)
- XBP1 (X-box binding protein 1)
- TIPARP (TCDD inducible poly(ADP-ribose) polymerase)
- HSPA8 (heat shock protein family A (Hsp70) member 8)
- TOX3 (TOX high mobility group box family member 3)
- SOX4 (SRY-box transcription factor 4)
- PUM1 (pumilio RNA binding family member 1)
- INPP1 (inositol polyphosphate-1-phosphatase)
- TCN1 (transcobalamin 1)
- TOP2A (DNA topoisomerase II alpha)
- ATP2A2 (ATPase sarcoplasmic/endoplasmic reticulum Ca2+ transporting 2)
- MRPS35 (mitochondrial ribosomal protein S35)
- PIP4K2B (phosphatidylinositol-5-phosphate 4-kinase type 2 beta)
- KPNB1 (karyopherin subunit beta 1)
- PUF60 (poly(U) binding splicing factor 60)
- KEAP1 (kelch like ECH associated protein 1)
- AKR1B10 (aldo-keto reductase family 1 member B10)
- ALDH1A1 (aldehyde dehydrogenase 1 family member A1)
- PSMD11 (proteasome 26S subunit, non-ATPase 11)
- PLK1 (polo like kinase 1)
- TMPO (thymopoietin)
- MRPL17 (mitochondrial ribosomal protein L17)
- NOP16 (NOP16 nucleolar protein)
- MRPS2 (mitochondrial ribosomal protein S2)
- EIF5A (eukaryotic translation initiation factor 5A)
- IGKV1-5 (immunoglobulin kappa variable 1-5)
- SERPINB5 (serpin family B member 5)
- AURKA (aurora kinase A)
- MRPS30 (mitochondrial ribosomal protein S30)
- UBE2S (ubiquitin conjugating enzyme E2 S)
- SCAND1 (SCAN domain containing 1)
- CXCL14 (C-X-C motif chemokine ligand 14)
- CALML3 (calmodulin like 3)
- SYNCRIP (synaptotagmin binding cytoplasmic RNA interacting protein)
- TFF1 (trefoil factor 1)
- CSE1L (chromosome segregation 1 like)
- RAE1 (ribonucleic acid export 1)
- CSNK1D (casein kinase 1 delta)
- GLOD4 (glyoxalase domain containing 4)
- ZC3H4 (zinc finger CCCH-type containing 4)
- FEN1 (flap structure-specific endonuclease 1)
- AHNAK (AHNAK nucleoprotein)
- HNRNPAB (heterogeneous nuclear ribonucleoprotein A/B)
- CDC123 (cell division cycle 123)
- TIAM1 (TIAM Rac1 associated GEF 1)
- SRSF1 (serine and arginine rich splicing factor 1)
- TMEM97 (transmembrane protein 97)
- HMGCS1 (3-hydroxy-3-methylglutaryl-CoA synthase 1)
- LASP1 (LIM and SH3 protein 1)
- TSPAN8 (tetraspanin 8)
- HOXA10 (homeobox A10)
- KAZN (kazrin, periplakin interacting protein)
- NGDN (neuroguidin)
- NET1 (neuroepithelial cell transforming 1)
- HPGD (15-hydroxyprostaglandin dehydrogenase)
- LTF (lactotransferrin)
- MCM3 (minichromosome maintenance complex component 3)
- TOMM70 (translocase of outer mitochondrial membrane 70)
- DKK1 (dickkopf Wnt signaling pathway inhibitor 1)
- UBE2C (ubiquitin conjugating enzyme E2 C)
- PPP3CA (protein phosphatase 3 catalytic subunit alpha)
- SOX9 (SRY-box transcription factor 9)
- NOL11 (nucleolar protein 11)
- SLC16A3 (solute carrier family 16 member 3)
- PTBP1 (polypyrimidine tract binding protein 1)
- CEACAM5 (CEA cell adhesion molecule 5)
- PCNA (proliferating cell nuclear antigen)
- GPX2 (glutathione peroxidase 2)
- YWHAE (tyrosine 3-monooxygenase/tryptophan 5-monooxygenase activation protein epsilon)
- CCNA2 (cyclin A2)
- NOP56 (NOP56 ribonucleoprotein)
- BLCAP (BLCAP apoptosis inducing factor)
- SPRR1A (small proline rich protein 1A)
- FCGBP (Fc gamma binding protein)
- CLTC (clathrin heavy chain)
- IGKC (immunoglobulin kappa constant)
- SFN (stratifin)
- SPINK1 (serine peptidase inhibitor Kazal type 1)
- MED1 (mediator complex subunit 1)
